Set: CPC006 VCAP 24H-zm 336372-102.71
Species: Homo sapiens
Database: Enrichr library LINCS L1000 Chem Pert
Set type: genes differentially expressed after treatment with a drug or compound
Resource: https://clue.io/

Up-regulated or higher (44):
- TAX1BP1 (Tax1 binding protein 1)
- PPFIBP2 (PPFIB scaffold protein 2)
- TCF12 (transcription factor 12)
- EPN2 (epsin 2)
- RREB1 (ras responsive element binding protein 1)
- APOE (apolipoprotein E)
- CBLL1 (Cbl proto-oncogene like 1)
- GRID2 (glutamate ionotropic receptor delta type subunit 2)
- KDM4B (lysine demethylase 4B)
- HTR3A (5-hydroxytryptamine receptor 3A)
- TBC1D1 (TBC1 domain family member 1)
- AGK (acylglycerol kinase)
- SNCA (synuclein alpha)
- AKT1 (AKT serine/threonine kinase 1)
- GOLGA1 (golgin A1)
- ANK1 (ankyrin 1)
- CYP2R1 (cytochrome P450 family 2 subfamily R member 1)
- ITGB5 (integrin subunit beta 5)
- KLRC3 (killer cell lectin like receptor C3)
- JUN (Jun proto-oncogene, AP-1 transcription factor subunit)
- IMPDH1 (inosine monophosphate dehydrogenase 1)
- XBP1 (X-box binding protein 1)
- CAPRIN1 (cell cycle associated protein 1)
- CDKN2D (cyclin dependent kinase inhibitor 2D)
- CCL27 (C-C motif chemokine ligand 27)
- REEP4 (receptor accessory protein 4)
- TOPBP1 (DNA topoisomerase II binding protein 1)
- HTR2C (5-hydroxytryptamine receptor 2C)
- PPIA (peptidylprolyl isomerase A)
- MAGOHB (mago homolog B, exon junction complex subunit)
- GUSB (glucuronidase beta)
- SMYD3 (SET and MYND domain containing 3)
- RRP8 (ribosomal RNA processing 8)
- CCL25 (C-C motif chemokine ligand 25)
- KIF18B (kinesin family member 18B)
- FBXO9 (F-box protein 9)
- C2CD5 (C2 calcium dependent domain containing 5)
- ADH5 (alcohol dehydrogenase 5 (class III), chi polypeptide)
- RBM15B (RNA binding motif protein 15B)
- GRM4 (glutamate metabotropic receptor 4)
- RPA1 (replication protein A1)
- NPEPL1 (aminopeptidase like 1)
- GUSBP11 (GUSB pseudogene 11)
- STX1A (syntaxin 1A)

Down-regulated or lower (12):
AOX1, AQP1, BATF, C6orf62, CBFA2T2, CCDC81, CETN3, CYP2A7P1, DAXX, DSG2, KCNK1, NOTCH1
